Idarubicin-4 mg/kg in Saline-Rat-Kidney-14d
Rattus norvegicus, Enrichr library DrugMatrix

Set type: genes differentially expressed in rat or human cells and tissues after a compound
Resource: https://ntp.niehs.nih.gov/drugmatrix/

Up-regulated or higher (314):
Psmd6, Sdcbp, C1s, HIST1H4B, Rpl12, Eps8, Zfp36l1, Pbld1, Mat2b, Gdi2, Tm9sf2, Ephx2, Decr1, Rps6, Ldha, Mtarc2, Tmem252, Rbp1, Gadd45a, Lamp2, Apoe, Tagln2, Son, Serpina3n, Rbbp7,
Churc1, Selenow, Mrpl43, Cox7b, B3galnt1, Adgre5, Fhl1, Adamts1, Cltrn, Fgl2, Tagln, Cyp4a8, Phlda3, Cp, Herpud1, Calm3, Bzw2, Rpl10, Cryab, Prps1, Zfp638, Plpp2, Mcl1, Gnmt, Wls,
Tmem147, Resf1, Emc10, Rfk, Anp32e, Nat8f3, Dync1i2, Uba2, Tcp1, Rbm3, Rpl32, Crem, Tbca, Selenof, Cd48, Washc3, Bckdhb, Cxcl11, Tmem256, Ctsd, Rps19, Btg2, Mrps35, Pcbp1, Rida,
Mllt10, Tst, Acta2, Psma6, Eif4e, Uqcrc2, Hsd17b10, Rps11, Tram1, Psma1, Zfand6, Pnp, Clu, Arl8b, Slc4a4, Manba, Cldn3, Hnrnpk, Nit2, Sypl1, Comt, Cdkn1c, Hmgn1, G6pc1, Cyp2e1,
Sult1a1, Vnn1, Pex5, Cyb561, Litaf, Cdk5rap1, Cavin3, Psat1, Ndufa5, Pigr, Tubb4b, Dcn, Btbd1, Slc34a2, Gnai1, Atp1b1, Echdc2, Cr1l, Tns1, Tpm4, Havcr1, Itprid2, Sh3bgrl3, Fkbp5, Sod2,
Pccb, Cdc42, Azgp1, Upb1, Plau, Tsen34, Aldh6a1, Plac8, Snw1, Eef1b2, Glycam1, Mgp, Cisd1, Chka, Ctsl, Idh3g, Ran, Ttc1, Ca2, Ndrg1, LOC690109, Rarres2, RGD1561181, Emc3, Cubn,
Smagp, Prodh1, Rnase4, Bnip3l, Smtnl2, Wdfy1, Pck1, Depp1, Tgm2, Rpsa, Ube2b, Psmb10, Rpl6, Ankrd13c, Rps8, Daam1, Rpl39, Rraga, Cd53, Plpbp, Anxa1, Tnfrsf12a, Ssr2, Ccn2, Nup155,
Insig2, Mrpl41, Hmgb1, Lamtor2, Timm10, Purg, Hexa, Cstb, Tubb5, Sorbs1, Klf6, Cib1, Lgals3bp, Nfe2l2, Rab17, Sub1, Slc52a2, Ppp1cb, Sec11a, Sdhb, Cd14, Chmp5, Rpl23, Gars1, Txnip,
Tfrc, Zfp354a, Tmlhe, Myh9, Dab2ip, Gda, Golga7, Cebpd, HIAT1, Chchd3, Uhrf2, Adh1c, Rpl10a, Coq10a, Rps3a, Mrps14, Glb1, Gc, Gpnmb, Dnpep, Gdf15, Mbtps1, Cdkn1a, Tmed9, Bdh2,
Slc7a9, Klk1b3, Acsl4, Rnh1, Rapgef5, Rab5if, Atp6ap2, Rps10, Slc37a4, Spp1, Rheb, Park7, Rin2, Fth1, Atp5f1c, C17h6orf62-ps1, Snx5, Kctd1, Snrpel1, Vim, St3gal6, Use1, Scamp4, Rps17, Tsc22d1,
Arf4, Tmed10, Epcam, Mrpl53, Erlin1, Acvr1, Spsb1, Ldhal1, Lgals3, Stat3, Rbis, Gpx2, Rps20, Vrk3, Pnrc1, Gja1, Tes, Ptpn11, Tmem150a, Timm13, Gstm1, Ltap1, Ubl3, Pex3, Myo5b,
Psme2, Fbxw11, C1h19orf12, Wdr1, Hprt1, Msrb1, Dstn, Psma4, Btf3, Selenop, Mrps30, Minpp1, Mrps12, Rnf181, Atp5po, Sulf2, Cxcl10, Tsc22d4, Plekhb2, Nap1l1, Mgmt, Eif5, Psma5, Akap12, Bkgd,
Cox7a2l, Hspe1, Snrpb, Pfdn1, Tmem176a, Phb2, Esd, Serping1, Csrp1, Ptcd3, Acaa2, Atp5f1a, Carhsp1, Pnpla2

Down-regulated or lower (286):
Fbp1, Hpn, Igsf11, Umod, Atp6v1a, Srrm2, Pdk3, Acsl3, Cxcl12, Dcun1d5, Degs1, Fbln5, Cryz, Rab29, Nlgn2, Gsta2, Atp5mc1, Iah1, Smpd1, Slc22a18, Lactb2, Fads1, Ndufb8, Hspa8, Septin4,
Copb1, Tff3, Rad23b, Coa5, Txn1, Arhgef18, Fdx2, Rap1gap, Popdc2, Fam20c, Maged2, Timm17a, Ddc, Osgin1, Hnrnpm, Slc16a1, Cux1-ps1, Dio1, Lamtor1, Ces1c, Spats2, Calb1, Slc38a3, Inmt, Scoc,
LOC685548, Aspa, Rnpep, Rbbp6, Etnk1, Khk, Folr1, Tnpo3, Wbp2, Rpl13a, Cisd3, Mrpl15, Fxyd2, Cox5a, Hmga2, Akr7a3, Ctdsp1, Espn, Dcxr, Dpp4, Araf, Kcna2, Cxxc5, Entpd4, Gucy1b2,
Mag, Rmnd5a, Fcgrt, Dao, Nrep, Slco1a1, Psmd11, Atp5mc3, Egf, Lad1, Pgam1, Agpat1, Slc22a12, Crtap, Nipsnap1, Higd2a, Lrp2, Ppp1r1b, Akr1a1, Ak4, Hnmt, Dnaaf9, Pth2r, Igfbp5, Gclm,
Bsnd, Pklr, Krt7, Dapk1, Tacr1, Enpep, Id3, Abhd14b, Slc6a18, Cmbl, Mecom, Ccni, Mgat3, Nr2f2, Haao, Snx3, Aadat, Gpx3, Gclc, Swi5, Hbs1l, Sptbn1, Hspa4, RT1-Da, Map4k3,
Nedd4, Mrps5, Tmem51, Tsc22d3, Glmp, Faap24, Cd74, Trpc4ap, Slc25a30, Slc25a45, Atp5mc2, Bach1, Ywhah, Clpx, Mpst, Glod5, Atp6v1c1, Fbh1, Marchf6, Slc29a3, Hrg, Clcnka, Inhbe, Xylb, Slc39a8,
Calml4, Glul, Psmd3, Wnk1, Lmbrd1, Amacr, Pecr, Prlr, Ibsp, Chst10, Agxt2, Src, Gstt3, Apcs, Avpr2, Ethe1, Ip6k1, Nid2, Slc38a2, Sparc, Pabir1, Atp6v0e2, Xpo1, Gng13, Miga2,
Anpep, Spp2, Papss1, Hand1, Kank1, Slpi, Sdc2, Ggh, Kgd4, Acadvl, Pllp, Prss8, Akr1b1, Slc45a3, Prodh2, Man1c1, Oplah, Tmem50b, Dram2, Mbd3, Atp6v1h, Sod1, Bri3, Nr2f6, Eps8l2,
Hao2, Rbpms2, Mdh2, Hsd11b2, Ezr, Pgap2, Ctbp1, LOC100125365, Abca2, Pah, Hspa5, Med25, Slc7a12, Fhl2, LOC103690178, Ermp1, Bckdk, Tpcn1, Vps51, Kifc1, Smad5, C18h18orf32, Alad, Me1, Galnt11,
Slc17a5, Bsg, Slc6a8, Id2, RGD1564906, PTHR1, Sert1, Nherf1, Sc5d, Acy1, Grhpr, Acox1, Ugdh, Ppp1r1a, Plcg1, Sgta, Ubqln4, Mpc1, Dusp3, Scnm1, Kmt2b, Dusp7, Bmal1, Abhd14a, Cpq,
UGT1A6, Stx7, Srsf5, Stmp1, Ghdc, Gatm, Slc22a2, Tpt1, Thada, Cyb5a, Gstp1, Sostdc1, G0s2, Cx3cl1, Cycs, Macrod1, Hadh, Ppp1cc, Cndp1, Nptxr, Kmt5a, Prph, Mavs, Arhgap8, Mif,
Pts, Slc22a5, Glyatl2, Zfp524, Atp5pb, Hacl1, Cbx6, Acsm2, Gsta3, Kiaa1191, Adora3
